# CRCGN016_MCF10A.WT.HP_24H:O13

Organism: Homo sapiens
Source: Harmonizome dataset Carcinogenome Chemical Perturbation Carcinogenicity Signatures
Set type: small molecule perturbation
Association: gene-small molecule perturbation associations by differential expression of gene following small molecule perturbation
Measurement: gene expression by L1000 assay

progesterone 96.62 um perturbation at 24 h in MCF10A.WT.HP (Carcinogenome)

Increased expression (1000):
GLRX, RAP1GAP, POLD4, LRP10, S100A4, DNAJB2, AGR2, FOXO4, CTSL, SYNGAP1, SQOR, FHL2, MMP1, CCDC92, GFOD1, STX4, CHIC2, MSRA, CADM1, CALCOCO1, TRIB1, SQSTM1, EDEM1, WFS1, PPP2R5B,
ITGB5, GPR153, ZBTB22, NUCB2, ALAS1, TRIB3, ST6GALNAC2, ITFG1, SRP14, STX1A, VPS11, KLHDC2, PLAU, ITGA2, ELAVL3, CDCP1, BDKRB2, COL7A1, ORAI3, PLCH2, SDK2, WIPI1, TIMP2, ABCB6, ZMIZ1,
ATOSB, BSDC1, SERPINE1, CARS1, EPHB2, HGSNAT, IGF2BP2, GPX2, SERTAD3, TRIM8, ZNF768, CCPG1, NMNAT2, SPG11, ITGB4, ARVCF, ARAP1, KCTD17, LAMB3, TNFRSF6B, UNC13A, DUSP4, VAT1, STXBP2, YPEL5,
ARHGEF4, PINK1, SOCS2, YIPF3, ATG9A, IQSEC2, TPBG, EIF4G3, CACFD1, AMN, STAP2, PDGFA, B3GNT3, GPR162, UBQLN2, GOLGB1, DUSP6, ADRA2C, PLD3, WBP1L, TSG101, ZNF205, WDTC1, PTP4A3, SLC67A1,
IL36RN, CYP11B2, MVP, FAM110A, TERF2IP, CUL7, H2AC6, ABCG1, TCF15, GJC2, LGMN, PJA1, NIT1, HIF1A, COL17A1, KIF13B, TMEM40, DMPK, LPCAT4, ARHGEF5, LAMC2, POF1B, CTF1, RABGEF1, GDI1,
IQCC, NT5E, GABARAPL1, CSRP1, ARID5B, HECTD4, OS9, LRRK1, SLC6A9, GNL1, MEAK7, IGFBP1, PRSS22, CPTP, ITM2B, MARK4, MACO1, OSBPL2, KDM5A, MUC13, VRTN, LYPD3, MANSC1, PYCARD, GSDMB,
DYNLT3, RNF187, ABCA12, VWA5A, TUFT1, TEAD3, ABCC3, NEDD4, PRAF2, APOL1, SFXN3, SYNE2, MORN1, RIN1, PPL, KCND1, CFB, SPINT1, ARL4D, RAB5B, MYO1D, MPST, SIK2, JUP, DLGAP4,
KCNK1, KIF26B, NCF2, TMEM184B, STN1, FKBP1B, BCORL1, RAP2A, USP47, SPSB3, IFT54, ABHD6, RASAL1, CCL27, ADGRD2, FUT1, INF2, PHF13, VEGFC, STC1, SKIC2, MEGF8, LARP6, MYO5A, RGL2,
NR0B2, HYOU1, MYH14, FBXW4, PGAP3, IER3, RTN2, VPS9D1, SOX9, MXRA5, ICAM5, WNT11, PBXIP1, MGLL, OSGIN1, AHNAK2, CAMK2N1, TSHZ2, SARS1, KLHL9, PRSS8, SEMA3C, PCDH1, ALOXE3, EPHA2,
SLC2A1, NRIP2, MAGED2, RUNDC3A, MILR1, FNDC4, G0S2, FAM114A1, ELOVL4, TPSD1, IDUA, FAT1, MMP27, HMGCL, FAM193A, CST4, SH3PXD2A, PLEKHG3, LY6G6C, TIMM17B, ADAP1, SIRT2, KDM5C, NALF2, MAPRE3,
CACNA1C, APBB1, DHRS1, N4BP3, B3GALT4, PDCD1LG2, IL22RA1, CYP4F11, TNFRSF13B, MMP10, WNT7A, LSR, RASL11B, LAMA5, TPPP, ARID3A, DOCK1, IRF9, TOR4A, RRAGC, AMOTL2, ACKR4, THBS3, SREK1IP1, ZFAND3,
H2BC21, SYT17, MINDY1, ZNF358, CARD10, CNPY4, AHNAK, GDPD5, PLD2, F7, TBC1D17, PTHLH, MSX2, ULBP1, ZNF750, TANC2, JHY, IL10RB, TOP6BL, CALHM2, NR5A1, LMNA, RNPEPL1, MKNK1, INHBE,
AGPAT4, KIFC3, DKK3, TSTD1, DNAJC12, ZNF646, OTUB2, HMGA2, GARS1, KIAA0232, GCC2, WASHC5, PICK1, ZC4H2, PLA2R1, GAREM1, NECTIN2, AVEN, TFE3, BNIP3L, LMF1, SEPTIN5, KIAA0319, ZMYM2, DAB2,
TMEM53, CDIPT, NPAS2, PPARD, INPPL1, SPEG, GTPBP2, COL4A6, TCEA2, MNT, SAMD14, SYNE3, NPPA, TAS2R10, CYP2A13, DNAJC17, KRT2, PCCA, RBM41, TSC1, NFKBIL1, ANXA4, CELF3, TBX4, HR,
PRH1-TAS2R14, SLC35A1, EHD1, RHBDF1, NACAD, PLEC, HDLBP, TM9SF3, TGM3, TPPP3, IST1, SHC3, GAS6, TMEM212, CLSTN3, SCRN1, STRA6, PLP2, RNF122, CPLX3, PLXNA1, TNS4, ARHGEF2, HNRNPC, KRT3,
NFE2L1, OPTN, RNF43, UBXN7, RABEP2, P2RX1, PGPEP1, FBLN2, EHD2, PLEKHS1, PDZD7, LITAF, MYH9, TMEM45A, CST1, MTSS1, RAB3GAP1, CDPF1, PLEKHM2, TMCC1, SLC6A14, WNT5B, ABHD8, MPPED1, POU2F3,
FGF9, NALF1, MTMR11, BBC3, SLC12A4, CSNK1E, SLC2A4, MOGAT3, ECE1, LOXL2, TMEM59, TSPAN15, SOD3, ANGPTL2, GDPD3, ANKH, PCYT1B, IRS1, ACBD4, AKR1C3, SIL1, RBP3, HBP1, PHLDB1, WIPI2,
TWF2, AKR1C1, SLC28A3, ENDOU, IL37, UBTD1, PKD1, EBI3, DGKA, RNF103, TRAK2, TMEM127, DVL3, KCNG2, SPINT2, GPC1, DOCK6, ASS1, FURIN, MYO16, IFITM1, SH3GLB1, SOX3, DCUN1D1, ULK1,
RUSC2, HDAC7, C1RL, NDRG1, WDR13, PYGB, SLC39A2, STXBP1, TFAP2A, ANXA9, AMPD3, APOL2, CIRSR, CDH15, TRIM29, PCK2, ZBTB7A, GSE1, GTF2IRD2B, RTN4, TNKS, SEMA3F, DDR1, PLXNB2, ETV5,
AVPI1, ITGAV, TECPR2, ST3GAL1, PLPP3, RABAC1, TP53AIP1, ENPP1, MAPK3, SLC35E2B, TBX6, PCDHA9, IGF2R, COPG1, NRCAM, TFEB, FFAR3, EPAS1, UNC93B1, CDSN, NRIP1, ZNF345, PTK2B, MACF1, CTNNBIP1,
DOHH, PRSS3, PLEK2, INHBB, SLCO3A1, MYL5, RFNG, GJB5, WDR44, DIO3, CCDC71, KLK1, ADAMTS5, ANGPTL8, PFKFB4, CLCA2, CDHR1, PCGF3, CEBPD, ATP2A3, PPT2, H2AC19, ASMT, CD55, LRRN2,
HRH3, TNFRSF12A, DHX32, LCE2B, BLCAP, DCTN1, MAP1B, CTIF, APLP2, LDOC1, AICDA, GRIN2C, KIAA1614, FKBP6, ROGDI, TRPV5, ZER1, C1R, GSDME, GHRH, UCN, METTL25B, TM7SF2, AMIGO2, SHC2,
ARHGAP22, QPCT, EVX1, BEAN1, LPO, OXCT2, KATNIP, LMBR1L, PRR36, IGFALS, TXNIP, SLC13A4, APOD, TNFAIP1, CHD6, DIXDC1, HSD17B14, NIPAL2, PHGDH, PCDHA10, ZNF155, P2RX3, ABCA2, BUB1B-PAK6, KCNJ5,
H2BC3, NPC1, TGFBI, INSR, CTBP1, GALNT6, TMC7, GABRD, MFGE8, REEP2, ABR, ZCCHC24, COL4A5, SCNN1A, PTGER1, GDAP1L1, ITPR2, VPS39, TRPA1, DBN1, CSRNP3, LGI2, CD207, LMBRD1, PTGDR2,
SRC, KCNK3, L1TD1, IRF6, NLRX1, RIPK1, MAST4, UGDH, TICAM1, EPS8L2, DRD1, DOCK3, SNED1, MARK2, RIMS3, ZNF688, TGM2, SRCAP, HDAC5, RAX, AP3S1, KRT83, RGS16, CERK, PLXND1,
HEATR6, CDK5R2, PIK3CA, H1-0, MMP2, NHERF2, PTGIS, CRCT1, SEMA6C, SLC9A5, EML1, SLC49A3, VCY1B, PHF24, ZNG1A, KLF13, TUT1, SLC30A1, MCTP1, SDC4, FBRS, FGF12, ERBB2, COL1A1, FAXDC2,
PIAS3, PI4K2A, ZMYM6, CLCN6, RAI14, DYNC1I2, PLCB1, SMPD3, RUBCN, DKK2, CEBPA, TCF12, CDH11, JCAD, APOA2, IL11, TMEM8B, CMA1, ATMIN, MXD4, CYP2C18, KDM6B, ADRA2B, ADCY9, KIFAP3,
OR2F1, WHRN, PGAP6, SLC7A11, MMP23B, ARSA, TMBIM1, CDH8, RHOBTB2, DPP8, CANT1, FABP3, DYNC1LI2, STX8, KRT6A, MISP, STS, SPTBN4, APPBP2, COG4, SYT5, SLC37A1, SLC26A1, SHC1, CD58,
CSRNP2, INPP5D, GH2, SOX4, SNCB, CHPF2, CEBPE, KIAA0513, LTBP4, ARSD, TMC6, ALDH2, GJB3, GRN, SPSB1, ARID3B, CAB39L, ZC3H12A, DTX3, SLC22A17, SHOX, ADAMTS7, SNPH, TRPV6, AP3B2,
CSDC2, CEACAM6, ZNF665, RAB38, GRM5, R3HDM2, ALOX12B, F11R, GRAPL, TTLL3, GTF3C1, GPR87, VPS13B, MARCHF2, IL1B, GPR17, SCT, RBCK1, TLE6, PNPLA2, TMEM156, CCR9, CHAC1, JPH3, LY6G6F-LY6G6D,
SLC4A8, RPS6KA6, LHB, CAMK1D, SLC7A10, ADAMTSL4, GABARAPL2, P3H1, PORCN, ARG2, PHF1, PNPLA6, ARL4C, SHARPIN, ACKR3, TNFRSF21, ZBTB17, KRT16, GCNT3, PARM1, LOXL1, ITGA6, TIAM1, TNFRSF10D, TMEM35A,
HMOX1, CARD14, PTAFR, TGM5, KRT6B, SERINC3, HMX1, MYF5, PSG3, MAN2A1, SBF1, IL12B, CLDN14, PTPN4, RETREG2, KCNB1, CD44, SLC75A1, RRAS, ACADVL, TRMT1L, KIF3C, LIMS2, SVEP1, CLDN5,
H2BC12, TBKBP1, HAL, CDK5RAP3, VPS41, ZNF81, CRLF2, TAS2R9, GJA3, PTPRK, CLDN9, KRT23, SYP, PPP1R10, SLC8A2, PPP1R9A, MAGEB3, FOXP3, GCNT4, SLC2A6, ACAD10, YIF1B, PDGFRA, CSF3, HSPB3,
RAB4B, ST8SIA3, ACADS, NPHP1, DNASE1L1, GABRB3, IRF2BP1, FXR2, DIAPH2, INA, NEUROG3, RELB, DST, GDF3, RALB, OR1D2, RAP1GAP2, RFX3, ZNF444, AJAP1, GALNT8, BRINP1, LPGAT1, IFNAR1, DOC2A,
SNAP29, GRK5, TRIM13, TNFRSF1A, PSG5, PRSS2, EML2, DAAM1, ZNF91, PADI1, PLA2G2F, NECAP2, KCNJ12, GAL3ST1, RNLS, LOC124904942, ROM1, DNM3, VASP, SRPK3, FSHB, WNT5A, MAP3K20, WWC2, CST2,
CEP104, GUCA1ANB-GUCA1A, TAF1, SHISAL1, PTCRA, ARHGDIG, FAAP20, HTRA1, L1CAM, CRTC1, SYNDIG1, TM4SF20, NCSTN, IFNGR2, P4HA2, AGAP2, NDRG4, SYNPO2, MAP4K4, OR3A3, PPP2R2D, PODNL1, EIF3L, FLRT1, KRT1,
CYTH2, DNAJB5, PEDS1, COQ8B, ZNF638, QSOX1, PLXNB3, GPR137B, MMP24OS, POM121, PACS1, HABP2, CERS4, MAP3K12, RPRM, SERPINB7, SLC2A10, NAB2, PTMS, HPCAL4, LRCH3, NOP53, ST3GAL5, ATRX, FBXO2,
C2CD2, PTPRN, NAA80, TLX1, LMAN1L, TCIRG1, SMAP1, S100A14, SLC1A6, CAPN1, HHIPL2, APOA4, TRHDE, F2RL2, KRT8, ZNF446, LAMB4, PERP, TRANK1, PPCS, TRIM62, CATSPERH, S100P, DNAJC4, MAF,
SPATA20, ERBB3, MINK1, SSBP3, ASIC3, LTB4R, MAPK8IP3, CP, KCTD2, PPP1R13L, AFAP1, CLCN7, SBSPON, NXPE4, RAB33A, SLC38A2, IGSF1, PARVA, PLLP, SLC50A1, PLA2G15, DUSP5, SEMG1, SEMG2, APOBR,
KEL, NPC1L1, BAZ2A, RORC, EPHA4, OR3A2, SIN3B, SLC18A2, DRC11, IDS, STXBP5L, PPOX, PIK3C2B, GRB7, CPLX2, SNAP23, CNKSR1, POU2F2, LOC127933115, ADGRG1, RAB17, ZBED2, GRIK4, YIPF1, ACVR1

Decreased expression (1000):
PCNA, DCK, CDC20, PLK1, UBE2C, CDC45, KIF14, POLE2, CCNB2, CD320, STMN1, CDK1, MCM3, CCNA2, PSMG1, C1QBP, GINS2, RFC2, KIF20A, CDCA3, EZH2, NUP85, SUV39H1, MAD2L1, BIRC5,
FABP5, PSRC1, PARP2, POLA2, TOP2A, LBR, DTL, ASF1B, CYCS, FEN1, HMGB2, CDC6, CDCA8, HJURP, DEPDC1, MYBL2, HOXA5, NCAPG2, EBNA1BP2, NCAPH, TMEM109, CENPA, AURKB, PIMREG, KIF4A,
TRIP13, MCM10, TACC3, TPX2, ZWINT, CDKN3, CDK4, DLGAP5, AURKA, CHAF1B, MRPS16, SPDL1, MCM7, VRK1, PBK, TROAP, EXO1, CCNF, DBF4, YKT6, TIMM10, LDHD, NUSAP1, CENPM, FANCI,
KIF15, PRPF4, ASPM, HMMR, PARP1, FOXM1, PRC1, NCAPD2, CEP55, CENPU, CENPN, GINS1, CKS2, ORC6, RPA3, BRCA1, KIF11, SLC5A6, TTK, PDSS1, SNRPE, RFC3, LMNB1, RACGAP1, SPAG5,
TIPIN, CHAF1A, HSPE1, CCNB1, NT5DC2, NEK2, SRSF2, USP1, SPC25, MCM5, OIP5, RPIA, LSM6, ITGB3BP, MELK, SNRPF, DNAJC9, DSN1, MIS18A, NEIL3, LRIG1, HSPD1, TMX2, NLRP2B, TMPO,
FBXO5, OXA1L, NUP93, POLE3, RBM14-RBM4, TP53RK, SNRNP25, POLR3K, FIRRM, PRMT5, ERCC6L, BLM, PTTG1, KIF23, PPP2R3C, LSM3, TSEN2, MCM4, RRM2, NDC1, AUNIP, EIF5, PAGR1, MRPS7, DDX39A,
ADRB2, CSE1L, TDP1, MCM6, TIMM9, SMC4, PCCB, UCHL5, GTPBP8, TRAP1, RUVBL1, SHCBP1, COQ3, FASTKD5, RFC4, ABCE1, NUP37, PFAS, HADH, DSCC1, MKI67, BORA, DTYMK, CDT1, MRPS2,
CENPX, TFDP1, TRA2B, TSC22D3, GNPDA1, TK1, GEMIN2, KIFC1, RBM28, USP39, CKS1B, KIF18B, SLC25A46, NUP205, MRTO4, EXOSC8, GTF2A2, NSUN3, GTSE1, DHFR, ANP32E, STIL, ATAD2, POLD1, TIMM8A,
NHP2, SRSF3, RPP30, NME1, ITGAE, SIVA1, MRPL16, ENOPH1, NOP16, NAT10, TUBB6, SNRPA1, RUVBL2, GTF3C4, FXN, NOP56, ZWILCH, ELAVL1, ZDHHC6, PUS1, NOL8, HDAC2, TEFM, LSM5, PAFAH1B3,
CDCA4, H2AZ1, BRIX1, WDR12, EXOSC9, GINS3, PSMC3IP, SRMS, NXT1, TCOF1, LSM4, CENPE, TOMM34, POP5, SRSF7, SNRPD2, TEX10, PAICS, NUP62, SLIRP, DNM1L, DONSON, MRPL12, IPO4, POLR1G,
RMI1, SKA1, MSMO1, SNRPA, ECD, URB2, CWC25, OXCT1, RRS1, ACOD1, WDR77, UBE2S, CDC7, RBL1, OXSM, HAT1, WDR43, TRAIP, MIS12, TCERG1, SAP30, HAUS4, MYC, NETO2, MTERF3,
ANAPC1, PCLAF, RAD51AP1, NUP155, MRPL17, G3BP1, NOLC1, PSMA3, PYCR3, RNASE7, CMC2, GEMIN6, POLK, KIF18A, NPR2, TFB2M, RRM1, HNRNPA2B1, RAD54L, TIMM13, NDUFAF3, EMC8, MRPL42, ARID4B, ENTR1,
PTGES3, PPIH, SIGMAR1, CSTF2, CCT7, SUPT16H, PA2G4, TMEM97, RFWD3, UQCR10, GINS4, DNTTIP2, MTCH2, RAN, NEMP1, COQ2, SSRP1, YRDC, GPN3, NDUFAF4, FAM111A, ADISSP, CSRP2, KPNA2, PAXIP1,
NDUFB6, CDK6, TEDC2, NUDT1, JPT1, GMNN, BZW2, DPH2, H2AX, GGCT, TRMT5, HSD17B10, ATP5MC3, SSBP1, MRPL3, MAK16, XPO1, CENPF, SS18L2, POLR2K, SLC25A2, CENPI, MRPS35, CCT8, SNRPG,
ISG20L2, UTP6, IFRD2, MRPS17, SLC37A4, CDC25C, NUP43, MRPL35, FAM216A, PSME3, NAA15, EIF4A3, LSM2, NLE1, AHSA1, MCMBP, TMEM38B, NUP160, CNOT9, DNMT1, TXNDC9, ENY2, RTRAF, RAB33B, LANCL2,
AXIN1, PLK4, GEMIN4, UXT, NUP54, RPL39L, SNRPB2, RFC5, MTHFD1, ASF1A, PMS1, FASTKD3, POLD2, PMPCA, MYNN, MED21, CISD1, ECHDC1, NIP7, PNN, CBX3, TBPL1, ANAPC15, POLR1A, CCDC59,
PARPBP, BAZ1A, POP7, TRDMT1, MPHOSPH10, NDUFAB1, TIMM23, WRAP53, AIMP1, PYDC1, TMCO1, MRPS34, HNRNPAB, MRPL46, NFKBIB, SDHB, VBP1, TBP, NEK4, HMG20B, ORC3, GET1, FKBP5, GCSH, HNRNPDL,
CENPS-CORT, SNRPC, BCS1L, PLSCR1, TMEM208, TUBG1, RPP25, GRPEL1, BOLA1, SDHAF3, ALG6, KIF20B, CSTF1, TRIM28, FANCG, GCFC2, MRPL19, ATP5MC1, RPP40, NDC80, LDHB, KANSL2, PRMT1, ASDURF, FANCC,
SLC35B1, CFAP20, GAR1, RBM23, TOMM22, POLR2F, RSU1, TOMM6, EAPP, MAGOHB, ILF2, POLA1, UBE2NL, BARD1, STOML2, UCK2, CEP76, DAZAP1, SNRPB, SLC25A40, NCLN, DBR1, SRSF1, CCT3, SNRPD3,
MRPL58, CLN6, PUF60, OSGEP, NCAPG, DDX46, WDHD1, ADSL, NARS2, PUS7, TYW1, MRPL39, TEX30, SYPL1, SLC25A32, CCT6A, PRPF39, HNRNPA3, IMPDH2, NCAPD3, GYS1, MED28, YEATS4, RNPS1, EXOSC2,
POLR2L, TOP2B, CDC25A, RAD51, HACD3, SLBP, ZNHIT3, EIF4E, GPHN, CCP110, POLR2G, HGH1, PTDSS1, CHPT1, TMEM33, TFAM, POLR1E, THAP12, LSM7, ARL6IP1, ICOS, HSPA14, MCM9, MPHOSPH9, HNRNPM,
MTFR1, FBL, TP53, CCT4, RIOX2, THAP11, NDUFA7, CBLL1, CHRNA5, TMX1, ZBTB24, UTP20, CDK2, CRY1, HEATR3, GOLT1B, LAS1L, UBP1, MSTO1, FUS, CACYBP, VCPKMT, SERBP1, AK8, HNRNPF,
SETMAR, PSMC4, WBP11, JMJD6, ARHGAP19, BTG3, CHEK2, DDX11, REXO4, HMGB1, CIRBP, PWP2, ABT1, CCDC15, SHQ1, SPCS1, HNRNPD, BCLAF1, DARS2, DCAF17, CYB561D2, PSIP1, MKRN2, HAPSTR1, POLR2D,
ZNF207, ANP32B, NEDD8, LIN7C, MRPS27, TUBB4B, RPL36AL, IARS2, DEK, WDR3, IKZF5, GLRX5, PSMB8, SNUPN, FOXRED2, PSMA4, FANCA, PGRMC1, NUP107, UBE2G2, GMPPB, API5, LCP2, LOC102724594, BANF1,
BLMH, APOO, LSM8, PEX3, IDI1, GLOD4, ZNF83, DCTPP1, SRSF10, GPR171, NPM1, CGRRF1, RPL26L1, NOL11, SF3B5, CCNH, HIRIP3, IARS1, TAF9, GABPA, CLNS1A, KNTC1, PPP1R8, NPM3, AGPAT5,
FN3KRP, TBC1D10C, EED, SEC61G, CD2, FBXW2, TTF1, WDR18, CASC3, REXO5, RABL6, BATF3, SAE1, DCXR, TYMS, QRSL1, MCTS1, TATDN2, ZNF26, NELFB, PDCD2, TIMELESS, ZMYM1, DLGAP3, SNRNP40,
COPS3, NDUFB3, MAPKAPK3, INTS13, SESN1, NMD3, SELL, CBFB, ELOVL2, NDUFB2, PCIF1, MRM3, COIL, MDC1, UMPS, PDCD5, ALG8, ODF2, XRCC6, SREK1, TRAT1, ARHGAP11A, DHX29, SLC27A5, AHCY,
CCNC, NOAZFP, PRMT3, PTBP1, POLR3F, NDUFA8, MTG1, ABHD10, MED27, RIOK2, SPTLC1, TTC19, TMEM185B, ZNF16, CASP8AP2, LRIG3, KIF2C, NUDT15, MRPS30, YAF2, SAC3D1, SYNCRIP, APEX1, TRMO, ANAPC10,
U2SURP, METTL4, UNG, TMEM168, RCC1, BOP1, E2F1, WDR74, LYSET, LBHD1, SCML2, PIGH, SELENOT, TAF1D, SFMBT1, CEP43, SMCHD1, SET, DDX18, G6PC3, ZNF189, SCML1, NDUFS3, TMEM126B, PLEKHJ1,
UBXN8, GNL3, AQP4, PGAM4, MRPS33, PRELID3B, THEM6, PNO1, DNA2, SLC7A6, ATP5PF, MRPL23, NASP, CETN3, PRPF31, UBIAD1, PARN, KANSL1, RGS1, SNX10, SDF2L1, HNRNPR, DNAAF2, NUBP2, SEC13,
SF3A2, SEC61B, HMGB3, GPR183, RAD51D, PALS1, MDN1, KLHL7, HMGN2, ARMC1, MAPKAP1, LACTB2, POMZP3, THOP1, IMPA1, SRSF6, ASCC3, ATRIP, RAB27A, MRPL11, MEPCE, DDX56, MOCS2, UQCRFS1, CS,
LTF, EIF3I, INCENP, DNAJC5, AK6, PTCD3, CYREN, CDC23, MCRS1, PTMA, SEM1, PSMC6, PRPS2, GPD1L, SRRD, WTAP, MAIP1, PRKDC, BNIP1, ISCA1, FAF1, RNASEH2A, TSPAN4, PPRC1, IMMT,
HOXB7, OSGEPL1, SF3A1, PAQR3, WARS2, RAD51C, LARP4, SF3B4, RAD54B, ERI2, HAUS7, UBE2V2, LAMTOR3, GTF2H5, GYG1, AIMP2, TMEM11, GIN1, RPL17-C18orf32, CCDC86, PRPF19, PPP6C, DFFB, MBIP, TMA7,
PPM1G, ELP5, YTHDF2, EVI2B, NUTF2, NELFCD, TMEM243, MYO19, RRP7A, POLR3G, DPM2, METTL17, DUT, NSA2, SELENOF, CKAP2, PPID, HDHD5, SSNA1, ELOC, XPO4, SIRAL2, SMN2, CLPP, DPM1,
PXMP4, ZNF783, QDPR, RPL37A, PAXBP1, RECQL4, CUTC, TRAPPC2L, CAPRIN1, PALB2, ENOX1, KAT7, ACOT2, CENPC, SARS2, PRPF18, KIF22, GMFB, ASTN2, TASOR2, DNAJC2, PSMD8, CIAO1, ZNF267, ACACA,
URM1, SPPL2A, RBMX, ACYP1, MCAT, RALY, COA1, PSMA2, DERL2, TAF1A, LIPT1, TIMM10B, HSP90AA1, POLR1B, PNRC2, XPO6, UQCRH, CA9, IFT25, USPL1, CCT5, SNU13, LUC7L2, ACADM, LOC128966622,
PAK1IP1, DHX35, TIMM17A, RNFT1-DT, APOBEC3A_B, GOLGA6L9, ERAL1, NOC3L, LIAS, PHB1, MSL2, MPHOSPH6, DDX28, STK17B, TUBA1B, NFIL3, ACTR6, BNIP2, BUB1, PIGK, SLC19A1, RRN3, TMEM204, FAIM, EDF1,
POLR2E, CCNG1, DENND1C, MED7, ING1, IRX5, FRAT2, SNX5, GGH, GADD45GIP1, ARIH2, TTI1, ZNF200, DNAJA1, ATG3, TTI2, ZBTB16, TOMM20, HOXC6, PPM1D, HNRNPH3, PSMB3, AMDHD2, CTPS1, SLC25A10,
BUD23, ABITRAM, RPS2, SLC43A3, MRPL18, SERPINA2, MRPL49, HMGN1, CD48, EXOSC4, CHST10, CRLF3, TMEM147, POLG2, DLAT, TMEM267, ADGRE1, LILRA6, TRIP6, KRT13, PSMG2, DCP2, UTP18, CKAP5, NCBP2,
SLC1A3, COMMD4, GPR65, HERC5, TARBP1, PNPO, CYP20A1, MAPK1IP1L, INTS12, NOL9, NUDT21, MXRA7, EIF3M, GART, PMP2, NABP2, POLE, ZW10, MTERF4, GCC1, KIAA0586, SUCLG2, RIPPLY2-CYB5R4, DCLRE1B, ADH5
